# AIRE KO MOUSE GSE2515 CREEDSID GENE 60

Organism: Mus musculus
Source: Enrichr library TF Perturbations Followed by Expression
Set type: genes differentially expressed after knockdown, knockout, mutation or overexpression of the named gene
Resource: http://www.ncbi.nlm.nih.gov/geo/

Up-regulated or higher (266):
Mfrp, Hgs, Gata1, Blmh, Fgr, Tex261, Syn1, Myh9, Fbxo36, Cysrt1, Ubxn1, Ccdc6, Fadd, Tpte, Tnfrsf1a, Lats2, Pllp, Prrt1, Krt32, Nxph3, Sprtn, Arpc2, Pgls, Jak3, Phgdh,
Ddx25, Myh14, Ppt2, Plxnd1, Dctn2, Six2, Lamtor1, Nono, Pttg1, Hspg2, Cspg5, Ezr, Setd3, Galm, Reep5, Il20, Sptb, Slc25a53, Samd4b, Snrpn, Kcnh3, Selenow, Cep20, Ppp1r18, Matr3,
Alpk3, H4c3, Tomm34, Sclt1, Ypel3, Kbtbd4, Cop1, Dyrk1b, Fancc, Hrh3, Zmat2, Cntd1, Rpl38, Zap70, Limd2, Rassf5, Galnt16, Rpia, Sspo, Cdk12, Phldb1, Eps8l2, Sbf2, Ccl4, Ppl,
Snrpa, Sf3a2, Nrp2, Ninj1, Slc34a2, Prss44, Ets1, Klhdc3, Rpl14, Rgs14, Arhgdia, Senp3, Rexo2, Ap1m1, Itpk1, Yipf7, Plekhf1, Tlr5, Cxcl17, Abcb4, Abhd16a, Zw10, Treml1, Ube2z, Crhr1,
Cfc1, Ighg1, Hnrnpc, Hmgb1, Gpr162, Rrs1, Arsi, Sf3b4, Fntb, Mypop, Ptma, Abcg1, Tigd5, Eya3, Tdg, Pigs, Il36a, Aplp2, Gpank1, Slc30a3, Pfkfb1, Ctsd, Isl2, Pabpn1, Usp34,
Chchd2, Rnf220, Slc8b1, Septin3, Gnb4, Ubtd1, Usp14, Ddx17, Ndufb7, Agfg2, Ogfod2, Macroh2a1, Agbl5, Lclat1, Tnfrsf4, Rpsa, Mvb12b, Pxmp4, Phox2b, Qdpr, Krt81, Mageb3, Slc52a3, Jagn1, Dpm1,
Magt1, Psma6, Rpl13a, Sorbs3, Rpusd1, Npepl1, Vangl1, Laptm4a, Npy4r, Pfkm, Cntln, Ptms, Scn4a, Ppp2r2d, Arrdc1, Tmco6, Ccdc134, Bin3, Acat2, Eif2b2, Col6a2, Jund, Tcap, Hdgf, Cmip,
Srrm3, Slc2a5, Rfx5, Grn, Hck, Padi2, Lrwd1, Cox8c, Slc25a42, Laptm5, Gtf2h3, Cox5b, Necab2, Aak1, Uros, Sncb, Crb3, Uap1l1, Gstm3, Dolpp1, Scgb3a2, Slc6a17, Stac2, Nt5dc3, Ncaph2,
Prelid3a, Lypla2, Ccr6, Fau, Gpt, Usb1, Ngdn, C1galt1, Ctdsp1, Actr8, Dgkz, Hoxa11, Mark2, Trim43c, Snap47, Lnx2, Ppig, Klhl26, Plekho2, Pnpo, Nmur2, Mtm1, Llgl1, Gfra3, Snx17,
Kansl1, Ucp2, Lrfn1, Pxmp2, Hpcal1, Cpt1b, Slc27a4, Kctd11, Ltf, Irf1, Sptbn2, Maoa, Cish, Vkorc1, Klf3, Hscb, Oxt, Sftpb, Gtpbp2, Snrpc, Ces4a, Capns1, Spryd3, Dtx3, Smarcd2,
Osbpl2, F2rl2, Tuba1a, Cplx2, Tff1, Hnrnpul1, Tmem258, Cnot9, Sypl2, Snrnp27, Rhot1, Nipbl, Gipc2, Igkj1, Psmb2, Ccn5

Down-regulated or lower (239):
Aco2, Actb, Actg1, Akr1a1, Anp32b, Anp32e, Arl6ip1, Atp5f1a, Atp5mc3, Atp5mf, Atp5pb, Atp5pd, Banf1, Bcl11b, Birc5, Brd2, Bud31, Cbx3, Ccnd3, Cct2, Cct5, Cct6a, Cct7, Cdc123, Cdca7,
Cks1b, Clic1, Clptm1, Cnbp, Cops9, Cox4i1, Cox5a, Cox6b1, Cox6c, Cox7a2, Cox7c, Crip1, Ctps1, Cyb5a, Ddx39b, Dek, Dnajc8, Dnmt1, Dntt, Eef1a1, Eef1b2, Eef1g, Eef2, Eif1, Eif3b,
Eif3d, Eif3e, Eif3f, Eif3g, Eif3i, Eif3k, Eif4a3, Eif4g2, Eif4h, Eif5a, Emg1, Ero1a, Ezh2, Fbl, Fen1, Gmfg, Gpx1, Gstp1, H2az1, H2az2, H3f3b, Hdac1, Hint1, Hnrnpa2b1, Hnrnpab,
Hnrnpm, Hsp90aa1, Hsp90ab1, Hspa1a, Hspa1b, Hspa8, Hspd1, Hspe1, Impdh1, Impdh2, Kxd1, Lat, Lck, Ldha, Lgals1, Ly6d, MARC2, Mcm2, Mcm6, Mcm7, Mdh2, Morf4l2, Mrfap1, Mrpl58, Mta2,
Naca, Drg1, Ndufa1, Ndufa13, Ndufa2, Ndufa3, Ndufb10, Ndufs2, Ndufs3, Ndufs6, Ndufv3, Nme2, Nr4a1, Nsun2, Nup210, Pabpc1, Paip2, Park7, Pcna, Pebp1, Pgk1, Ppia, Prdx1, Psmb5, Psmb6,
Psmb8, Psme1, Ptprcap, Rack1, Ramp1, Ran, Rbbp7, Rbm3, Rbx1, Rcc1, Rgcc, Rpl10, Rpl10a, Rpl11, Rpl13, Rpl15, Rpl18, Rpl19, Rpl21, Rpl22, Rpl22l1, Rpl23, Rpl23a, Rpl24, Rpl26,
Rpl27, Rpl27a, Rpl28, Rpl3, Rpl34, Rpl35, Rpl35a, Rpl36, Rpl36al, Rpl36a, Rpl37a, Rpl39, Rpl4, Rpl41, Rpl6, Rpl7, Rpl7a, Rpl8, Rpl9, Rplp0, Rplp1, Rplp2, Rps10, Rps11, Rps12, Rps13,
Rps14, Rps15, Rps15a, Rps17, Rps18, Rps2, Rps20, Rps21, Rps23, Rps24, Rps26, Rps27a, Rps28, Rps29, Rps3, Rps4x, Rps5, Rps7, Rps9, Rrm2, Saraf, Satb1, Sdhb, Sec61b, Selenot,
Sem1, Serbp1, Set, Sf3b1, Slc25a3, Snhg8, Snrpb, Snrpd2, Snrpe, Snrpg, Snu13, Srrt, Taldo1, Tceal9, Tcp1, Thy1, Tkt, Tma7, Tmbim6, Tmsb10, Tmsb4x, Tomm6, Top1, Top2a, Tpt1,
Trim28, Tuba1b, Ubc, Ube2c, Ube2s, Uqcrb, Uqcrc2, Uqcrh, Vcp, Vdac1, Ybx1, Ywhae, Zranb2

Study: GSE2515
